# CPC004 VCAP 24H-mrs 1334-10.0

Organism: Homo sapiens
Source: Enrichr library LINCS L1000 Chem Pert
Set type: genes differentially expressed after treatment with a drug or compound
Resource: https://clue.io/

Up-regulated or higher (3):
CACTIN, MAN2B1, MFNG

Down-regulated or lower (11):
DNMT1, KRT31, POU4F2, MIA2, CLU, CANX, CEP68, FLJ42627, NRXN2, NCK2, ENSA
